# valproic acid_mus musculus_gpl6246_gse23957

Organism: Mus musculus (genes given as human orthologs)
Source: Harmonizome dataset GEO Signatures of Differentially Expressed Genes for Small Molecules
Set type: small molecule perturbation
Association: gene-small molecule associations by differential expression of gene following small molecule perturbation
Measurement: gene expression by microarray

Increased expression (247):
ACBD5, ACER2, ADRB2, AIDA, ALDH3A2, ANKRD12, ANO9, APOBEC1, ARHGAP39, ARMCX3, ARPC5, ASF1B, ATP7A, BBS5, BCL6B, BCORL1, BLTP1, BPGM, BTG2, CCDC106, CCNG2, CD151, CDC14A, CDKN1B, CENPL,
CEP290, CFAP300, CFAP418, CHMP1B, CLCC1, CLDN6, CNST, CNTD1, CPLANE1, CPTP, CREBL2, CROT, CXCR4, CYB561, CYB561A3, CYLD, DCLRE1C, DENND4A, DESI2, DNAJC12, EBP, EGLN3, EID3, ELF3, ELOVL1,
ERO1A, EXD2, EXO5, FAABTP, FAM221A, FBXO25, FBXO3, FCGRT, FEM1A, FGD6, FKBP14, FN3KRP, FYN, G6PC3, GABARAPL1, GASK1B, GGTA1P, GINM1, GNB5, GNG3, GPR155, GPRASP2, GPX6, GRAMD1B, GRINA,
GTF3C2, GZF1, H1-0, HACD3, HECA, HELB, HPDL, HYCC2, IER3, IFI30, IFT80, ING2, INSIG2, ITPRIPL1, JAG2, JOSD1, KCND1, KCTD20, KDM1B, KDM7A, KIF1B, KIF21A, LAMP2, LAPTM4B, LGALS8,
LIPA, LMBR1L, LRP12, MACROD2, MAK, MALT1, MAP3K2, MARCKS, MBNL2, MBOAT2, MEIOC, MOB3A, MOSPD1, MPHOSPH6, MTMR6, MXRA8, NAA38, NAPEPLD, NARF, NBEAL1, NCEH1, NEMP1, NFXL1, NICN1, NIPAL3,
NPHP3, NXPE3, OCLN, OSTM1, OTUD6A, PALS1, PANX1, PCNX4, PCYOX1, PEDS1, PEX11A, PFKFB2, PFN2, PGAP1, PHC3, PHOSPHO2, PIF1, PIGA, PIGX, PIK3R3, PIMREG, PJA2, PLEKHB2, PLET1, PLGRKT,
PNMA5, POLH, PPFIBP1, PPFIBP2, PPM1K, PPP2R5B, PRAMEF12, PRMT9, RAB11FIP2, RAB33B, RAMP3, RC3H1, RDH11, RHOD, RIPK4, RIT1, RITA1, RNFT1, RO60, RSPRY1, RTKN2, SAMD8, SELENOI, SEMA6C, SERTAD3,
SGTB, SH3BGRL, SLC12A9, SLC16A13, SLC17A5, SLC1A3, SLC1A5, SLC25A16, SLC25A33, SLC2A4, SLC31A2, SLC33A1, SLC35E2A, SLC35F5, SLC66A1, SLC67A2, SLC71A2, SLC9B1, SOAT1, SPART, SPOP, SSH2, SSX2IP, ST3GAL5, ST6GAL1,
STARD5, STAT2, STOX2, STX7, SWAP70, SYNGR2, SYNGR3, SYNJ1, SYT11, TBC1D8B, TCF19, TMEM102, TMEM132A, TMEM170A, TMEM243, TMEM50B, TMEM62, TMEM67, TMEM74, TNFAIP6, TRPC1, TSPAN15, TSPYL1, TUFT1, TXNDC16,
USP25, USP3, USP32, USP44, UXT, VPS26C, VWA5A, WFS1, WNK1, YPEL3, ZBTB18, ZFP69, ZNF235, ZNF248, ZNF398, ZNF426, ZNF483, ZNF558, ZNF667, ZNF780A, ZNF790, ZUP1

Study: GSE23957
Link: http://www.ncbi.nlm.nih.gov/geo/query/acc.cgi?acc=GSE23957
